Gene list: CPC001 HA1E 24H-metergoline-10.0
Species: Homo sapiens
Database: Enrichr library LINCS L1000 Chem Pert
Set type: genes differentially expressed after treatment with a drug or compound
Resource: https://clue.io/

Up-regulated or higher (71):
- ABCC3 (ATP binding cassette subfamily C member 3)
- ABL1 (ABL proto-oncogene 1, non-receptor tyrosine kinase)
- ADD3 (adducin 3)
- ANAPC5 (anaphase promoting complex subunit 5)
- ARF6 (ARF GTPase 6)
- ARHGAP28 (Rho GTPase activating protein 28)
- ASAP2 (ArfGAP with SH3 domain, ankyrin repeat and PH domain 2)
- ATXN1 (ataxin 1)
- BATF (basic leucine zipper ATF-like transcription factor)
- BAX (BCL2 associated X, apoptosis regulator)
- BMP3 (bone morphogenetic protein 3)
- CA12 (carbonic anhydrase 12)
- CACYBP (calcyclin binding protein)
- CBFA2T2 (CBFA2/RUNX1 partner transcriptional co-repressor 2)
- CCDC40 (coiled-coil domain 40 molecular ruler complex subunit)
- CCL5 (C-C motif chemokine ligand 5)
- CDK2 (cyclin dependent kinase 2)
- CFAP45 (cilia and flagella associated protein 45)
- CHRDL1 (chordin like 1)
- CIZ1 (CDKN1A interacting zinc finger protein 1)
- CLASP2 (cytoplasmic linker associated protein 2)
- CLCN7 (Cl-/H+ antiporter 7)
- CLPX (caseinolytic mitochondrial matrix peptidase chaperone subunit X)
- CLTA (clathrin light chain A)
- CRK (CRK proto-oncogene, adaptor protein)
- DIPK2B (divergent protein kinase domain 2B)
- DLGAP1 (DLG associated protein 1)
- DLGAP4 (DLG associated protein 4)
- DNAJC9 (DnaJ heat shock protein family (Hsp40) member C9)
- DSG2 (desmoglein 2)
- EHMT1 (euchromatic histone lysine methyltransferase 1)
- ELAVL2 (ELAV like RNA binding protein 2)
- ELP4 (elongator acetyltransferase complex subunit 4)
- EP400 (E1A binding protein p400)
- EPRS1 (glutamyl-prolyl-tRNA synthetase 1)
- FRS2 (fibroblast growth factor receptor substrate 2)
- GHR (growth hormone receptor)
- GMNN (geminin DNA replication inhibitor)
- GNB5 (G protein subunit beta 5)
- GPR12 (G protein-coupled receptor 12)
- KAZN (kazrin, periplakin interacting protein)
- L1CAM (L1 cell adhesion molecule)
- MACF1 (microtubule actin crosslinking factor 1)
- MSH6 (mutS homolog 6)
- NAXD (NAD(P)HX dehydratase)
- NOTCH1 (notch receptor 1)
- NRF1 (nuclear respiratory factor 1)
- NVL (nuclear VCP like)
- PMAIP1 (phorbol-12-myristate-13-acetate-induced protein 1)
- POLR1HASP (POLR1H antisense, pseudogene)
- PRKCI (protein kinase C iota)
- PTK2B (protein tyrosine kinase 2 beta)
- RPL39L (ribosomal protein L39 like)
- SMC1A (structural maintenance of chromosomes 1A)
- TNFRSF11B (TNF receptor superfamily member 11b)
- TRIM13 (tripartite motif containing 13)
- XPNPEP3 (X-prolyl aminopeptidase 3)
- ZNF329 (zinc finger protein 329)
- ZNF839 (zinc finger protein 839)
- ZNF84 (zinc finger protein 84)
- ZNF93 (zinc finger protein 93)
- ZNHIT1 (zinc finger HIT-type containing 1)
- ZNHIT2 (zinc finger HIT-type containing 2)
- ZNRF4 (zinc and ring finger 4)
- ZP2 (zona pellucida glycoprotein 2)
- ZPBP (zona pellucida binding protein)
- ZRSR2 (zinc finger CCCH-type, RNA binding motif and serine/arginine rich 2)
- ZSCAN12 (zinc finger and SCAN domain containing 12)
- ZSCAN16 (zinc finger and SCAN domain containing 16)
- ZYX (zyxin)
- ZZEF1 (zinc finger ZZ-type and EF-hand domain containing 1)

Down-regulated or lower (30):
ESR1 MEIS3P1 LGALS8 REX1BD DSN1 PTGDR CD58 ZNF813 LAMC3 RALGDS DTNB MAP2K2 IL22RA1 ARHGAP1 IER3IP1 UTP25 PIN1 NCR3 KLHL23 NIPSNAP1 PPP1R26 CLDN7 AP3S2 ADSL DNAH17
ZNF83 ZNF821 BMAL1 PHKB ATP7A
